guanadrel-2575
Homo sapiens, Harmonizome dataset CMAP Signatures of Differentially Expressed Genes for Small Molecules

Set type: small molecule perturbation
Association: gene-small molecule associations by differential expression of gene following small molecule perturbation
Measurement: gene expression by microarray

Increased expression (100):
TSHB, STXBP5L, BIRC3, CHD9, FGL1, RBPMS, SPEG, AMH, JPT2, SLC12A7, DDX28, ST14, NDUFA2, TACSTD2, FGF5, PLA2G15, PHF20L1, NOP14-AS1, IGHG1, CRP, PHACTR1, CTBP2, CAVIN1, FBXO2, PKP4,
DNMBP, SMURF1, CRABP1, KMT2A, MEG3, SEMA6C, SCN5A, FUT6, ZNF155, PPP5C, PDLIM7, YY2, NEURL1, AP2A2, CD6, LGALS14, CCDC102B, SLC6A2, NOVA2, ZC3H13, H4C1, FLJ11292, SLC35F6, G3BP1, THSD7A,
FLRT1, LRP6, NQO1, RHBDF1, PDE4A, AGER, KIF5C, C11orf16, RDH8, KMO, PCDHGA3, ANK3, IFITM1, PIP5K1B, COMMD4, MRC2, PTK2B, ICAM5, PACC1, GPRIN2, MINDY2, DHRS12, CHRNG, FGF9, MYH14,
FUS, CCR5, PARD3, GDPD2, MAP4K1, OLFM1, ALDH1A3, SCARB2, SLC35C1, FAABTP, CHRNB2, HOXA10, GPD2, GAP43, TRIM23, PDE4D, KALRN, CALD1, HTR2B, TMEM63A, LAD1, KIR2DL5A, OGFR, LARP7, AIF1

Decreased expression (100):
ADAM15, ADAM2, AGPAT3, AIRE, ANKRD2, ANXA3, AOPEP, APOBR, APOL6, C22orf46P, C5, C5AR1, CBX8, CCDC69, CCDC88C, CD82, CDON, CFAP69, CHML, CHRNA10, CNKSR2, CTSO, DDN, ENO3, F13A1,
FAM184A, FGF6, FJX1, FLJ21369, FLT4, GCH1, GNG7, GSTT1, HOXC8, IGKV3-20, INHBE, INPP4B, ITPKC, KIF13B, KLHL36, LINC00260, LOC100287590, LTBP3, LY6D, MAGEF1, MAP3K2, MBTPS2, ME3, MGP, MINAR1,
MRPS18C, MTSS2, MYBL1, NDE1, NOD2, NOL10, OCEL1, OR7E47P, PAIP2B, PCDH12, PDE6C, PDLIM1, PER3, PLPPR1, PMFBP1, PRDM12, PRR7, PTGIR, QPCT, REPS2, RETN, RFXAP, RIGI, SERGEF, SEZ6L2,
SIGLEC9, SIRT2, SLC12A8, SLC44A1, SLCO1B1, SLFN12, SNX16, SPIDR, SPINT1, SPR, STMN4, TBXAS1, TLR8, TMA16, TMEM53, TNFRSF8, TNNT1, TNS2, USP5, ZBTB22, ZFTRAF1, ZNF280A, ZNF34, ZNF668, ZNF76
